Organism: Homo sapiens
Source: CM4AI KOLF21J CRISPRi Gene Perturbation Atlas, Harmonizome

Up-regulated genes (251):
PPP1R27, TNIP3, SERP1, COL19A1, ASTL, LRCH4, FOXS1, LILRB3, PRTN3, TBX20, ULBP1, PNMA6F, ITGA10, PNLIP, SPAAR, CLVS2, ZMYND12, IGSF22, CPA1, ADCK2, ASAH2, TRPV6, CABCOCO1, HUWE1, CFP,
TBX15, SLC5A8, DYDC1, FRMPD1, NPY2R, FMR1NB, ENHO, KLHDC1, PSORS1C1, PNPLA1, NPIPB8, PEDS1, CCDC154, PTOV1, LEP, SERPINB3, AKR1B10, EIF4E3, GDF9, HIPK2, CCSER2, WNT4, GARIN6, GCKR, ORMDL2,
SLC28A2, CCM2, H2BC1, FGFBP1, ACSM4, SDAD1, F2, ABHD1, CA7, GH1, TCIM, UQCRC2, ASB17, CCDC93, MT1M, TSPAN19, ACOD1, EEIG1, RFPL2, XPA, ACVRL1, NTRK2, TEX19, NDRG1, DLX3,
GBP4, NAALADL2, CGB2, ARRDC2, WFDC10A, AADACL4, SLC25A16, PRRX1, PCDHGA2, POTEF, TMEM191B, THTPA, KCNK7, STOML3, ZFP92, MCF2L2, AIPL1, PTPRH, FGF6, SPACA3, CD34, TM9SF4, HCRTR2, MAS1, LNP1,
SIGLEC5, CTSV, GCOM1, GBP2, CMKLR1, PFKFB3, CD177, IRAG2, BPIFC, CCDC187, KLRC2, ACR, PLEKHJ1, NOL6, OR10AG1, IGF2, SLC10A4, SPDEF, TTC9B, BTNL2, NOTUM, CCDC13, SCARA5, CCNI2, ERCC1,
SLC30A10, CNKSR3, HRH4, TRIM31, HLA-DOB, EIF2D, XCL1, ANKRD55, SLC22A8, UTS2, PXT1, AQP8, LOC124902694, TMPRSS11F, SFXN3, RASGRP3, LTB4R2, CD69, PAM, KLF2, PLPP5, FBN2, MMP14, OC90, TECTB,
TASOR, PRSS33, OR2AT4, CDK19, MESP1, ARSF, USP10, MN1, UBE2D2, VSIG10L2, AQP7, HAO2, HAPLN2, TPRX1, RAB7B, LILRB5, TXNDC8, TMPRSS6, FUT3, EBF2, NXF2B, SERPINA11, ITGAL, WFDC13, PRSS36,
SLCO2B1, MS4A6A, GJA9, SLC12A1, TMEM244, CRYGA, WFDC6, ASGR2, KRTAP5-9, EBI3, DMRT3, CARMIL3, MARCOL, REPS2, HBG2, EFCAB3, SLC11A1, MAB21L3, IFNGR2, IL33, SLC15A5, PORCN, TUBGCP4, PSMC2, BCO1,
GIPC3, PCDHGB3, PAX3, EZHIP, FAM163A, NUTM2E, KCND3, PNMA8A, ST6GALNAC2, CRYBB3, CHI3L1, MYOT, MYCN, DBNL, CIMAP2, STK3, TIMD4, ARX, ZNF606, RGSL1, C22orf42, KCNC2, LTB, ASB9, TMCC3,
MEI1, MFSD12, THEMIS2, ADCY4, ESR1, LRRC31, SP110, TICAM1, SLC6A1, H4C14, HK3, GP1BB, MON1A, NUTM2B, SLC5A1, MYL10, MAPKBP1, C18orf63, TAB2, CNNM3, SCN10A, PDE1B, ADRB2, KLRF1, GNE,
FLOT2

Silenced gene: IGHMBP2
